Organism: Homo sapiens
Source: Enrichr library Proteomics Drug Atlas 2023
Set type: proteins whose abundance changes after treatment with a compound
Resource: https://www.nature.com/articles/s41587-022-01539-0

Up-regulated or higher (142):
- ANKRD26 (ankyrin repeat domain 26)
- MRPS16 (mitochondrial ribosomal protein S16)
- METTL15 (methyltransferase 15, mitochondrial 12S rRNA N4-cytidine)
- MT1X (metallothionein 1X)
- DAD1 (defender against cell death 1)
- RCOR2 (REST corepressor 2)
- SLC45A1 (solute carrier family 45 member 1)
- ZCCHC9 (zinc finger CCHC-type containing 9)
- AHI1 (Abelson helper integration site 1)
- SUSD1 (sushi domain containing 1)
- ZC3HAV1 (zinc finger CCCH-type containing, antiviral 1)
- MKS1 (MKS transition zone complex subunit 1)
- PSMD9 (proteasome 26S subunit, non-ATPase 9)
- PRKAR2B (protein kinase cAMP-dependent type II regulatory subunit beta)
- SLC7A5 (solute carrier family 7 member 5)
- QTGAL (queuosine-tRNA galactosyltransferase)
- FBXW7 (F-box and WD repeat domain containing 7)
- ZNF28 (zinc finger protein 28)
- KDM3A (lysine demethylase 3A)
- ARL6IP1 (ARL6 interacting reticulophagy regulator 1)
- STARD9 (StAR related lipid transfer domain containing 9)
- UBE2B (ubiquitin conjugating enzyme E2 B)
- MGRN1 (mahogunin ring finger 1)
- AGTPBP1 (ATP/GTP binding carboxypeptidase 1)
- VAMP8 (vesicle associated membrane protein 8)
- FOXC1 (forkhead box C1)
- CASP10 (caspase 10)
- ZNF414 (zinc finger protein 414)
- CTSV (cathepsin V)
- INPP4A (inositol polyphosphate-4-phosphatase type I A)
- ASTE1 (asteroid structure-specific endonuclease 1)
- ARG2 (arginase 2)
- TEDC1 (tubulin epsilon and delta complex 1)
- CEP89 (centrosomal protein 89)
- PFKFB1 (6-phosphofructo-2-kinase/fructose-2,6-biphosphatase 1)
- SLC23A2 (solute carrier family 23 member 2)
- KLHL26 (kelch like family member 26)
- GNG5 (G protein subunit gamma 5)
- YBX3 (Y-box binding protein 3)
- ARSB (arylsulfatase B)
- TBC1D22A (TBC1 domain family member 22A)
- HYLS1 (HYLS1 centriolar and ciliogenesis associated)
- S100A6 (S100 calcium binding protein A6)
- PFKFB4 (6-phosphofructo-2-kinase/fructose-2,6-biphosphatase 4)
- NDEL1 (nudE neurodevelopment protein 1 like 1)
- CCDC117 (coiled-coil domain containing 117)
- NUDT16 (nudix hydrolase 16)
- TTLL5 (tubulin tyrosine ligase like 5)
- CMC1 (C-X9-C motif containing 1)
- POLR2L (RNA polymerase II, I and III subunit L)
- TIMM10B (translocase of inner mitochondrial membrane 10B)
- EPOP (elongin BC and polycomb repressive complex 2 associated protein)
- STRIP2 (striatin interacting protein 2)
- OGFOD3 (2-oxoglutarate and iron dependent oxygenase domain containing 3)
- SLC5A6 (solute carrier family 5 member 6)
- UBE2F (ubiquitin conjugating enzyme E2 F (putative))
- POTEE (POTE ankyrin domain family member E)
- NASP (nuclear autoantigenic sperm protein)
- CCS (copper chaperone for superoxide dismutase)
- SENP7 (SUMO specific peptidase 7)
- TIMM13 (translocase of inner mitochondrial membrane 13)
- TET3 (tet methylcytosine dioxygenase 3)
- DCLRE1B (DNA cross-link repair 1B)
- NCKAP1L (NCK associated protein 1 like)
- NMU (neuromedin U)
- COX19 (cytochrome c oxidase assembly factor COX19)
- RPS6KB2 (ribosomal protein S6 kinase B2)
- SLC2A3 (solute carrier family 2 member 3)
- PROSER1 (proline and serine rich 1)
- RPS25 (ribosomal protein S25)
- COBL (cordon-bleu WH2 repeat protein)
- FKBP1A (FKBP prolyl isomerase 1A)
- CD81 (CD81 molecule)
- KCTD5 (potassium channel tetramerization domain containing 5)
- TFAP2E (transcription factor AP-2 epsilon)
- RANBP1 (RAN binding protein 1)
- ZBTB21 (zinc finger and BTB domain containing 21)
- DEPDC1 (DEP domain containing 1)
- ZNF431 (zinc finger protein 431)
- TIMP2 (TIMP metallopeptidase inhibitor 2)
- NUBPL (NUBP iron-sulfur cluster assembly factor, mitochondrial)
- FAM117B (family with sequence similarity 117 member B)
- BMP4 (bone morphogenetic protein 4)
- ZGRF1 (zinc finger GRF-type containing 1)
- ANKH (ANKH inorganic pyrophosphate transport regulator)
- SET (SET nuclear proto-oncogene)
- PCBD2 (pterin-4 alpha-carbinolamine dehydratase 2)
- SASH1 (SAM and SH3 domain containing 1)
- PRRG1 (proline rich and Gla domain 1)
- SLC39A3 (solute carrier family 39 member 3)
- PACSIN1 (protein kinase C and casein kinase substrate in neurons 1)
- SPNS1 (SPNS lysolipid transporter 1, lysophospholipid)
- PXMP2 (peroxisomal membrane protein 2)
- SLF2 (SMC5/6 complex localization factor 2)
- TTC7B (tetratricopeptide repeat domain 7B)
- ZFAND6 (zinc finger AN1-type containing 6)
- ANP32E (acidic nuclear phosphoprotein 32 family member E)
- GRHL1 (grainyhead like transcription factor 1)
- TRIM37 (tripartite motif containing 37)
- POLR3K (RNA polymerase III subunit K)
- ACTBL2 (actin beta like 2)
- PPP2R3A (protein phosphatase 2 regulatory subunit B''alpha)
- NOVA2 (NOVA alternative splicing regulator 2)
- TAB3 (TGF-beta activated kinase 1 (MAP3K7) binding protein 3)
- PLEKHA2 (pleckstrin homology domain containing A2)
- EPHB3 (EPH receptor B3)
- TIFA (TRAF interacting protein with forkhead associated domain)
- ABL2 (ABL proto-oncogene 2, non-receptor tyrosine kinase)
- FBXW4 (F-box and WD repeat domain containing 4)
- RGP1 (RGP1 partner of RAB6A GEF complex)
- SPATA20 (spermatogenesis associated 20)
- OTUD7A (OTU deubiquitinase 7A)
- CMC2 (C-X9-C motif containing 2)
- ELOC (elongin C)
- RIPK4 (receptor interacting serine/threonine kinase 4)
- USP30 (ubiquitin specific peptidase 30)
- CENPP (centromere protein P)
- PHLPP2 (PH domain and leucine rich repeat protein phosphatase 2)
- KLK6 (kallikrein related peptidase 6)
- RFFL (ring finger and FYVE like domain containing E3 ubiquitin protein ligase)
- TRIM62 (tripartite motif containing 62)
- KMT2B (lysine methyltransferase 2B)
- COA5 (cytochrome c oxidase assembly factor 5)
- PSMB9 (proteasome 20S subunit beta 9)
- MAPK7 (mitogen-activated protein kinase 7)
- ENO1 (enolase 1)
- TMEM131L (transmembrane 131 like)
- RNF8 (ring finger protein 8)
- AZGP1 (alpha-2-glycoprotein 1, zinc-binding)
- ZSWIM9 (zinc finger SWIM-type containing 9)
- DTNBP1 (dystrobrevin binding protein 1)
- ZNF114 (zinc finger protein 114)
- LIPE (lipase E, hormone sensitive type)
- NEK4 (NIMA related kinase 4)
- IQGAP2 (IQ motif containing GTPase activating protein 2)
- B2M (beta-2-microglobulin)
- CAPZB (capping actin protein of muscle Z-line subunit beta)
- MINDY2 (MINDY lysine 48 deubiquitinase 2)
- CDIPT (CDP-diacylglycerol--inositol 3-phosphatidyltransferase)
- UNC13D (unc-13 homolog D)
- PCSK9 (proprotein convertase subtilisin/kexin type 9)
- ZNF264 (zinc finger protein 264)

Down-regulated or lower (145):
ABAT, ABCB1, ABCF1, ABITRAM, ACD, AMN1, ANKRD13A, ANKRD46, ANO10, AP1S2, ARHGAP32, ASAP3, B3GALNT2, BOK, CAPN15, CASP4, CCNDBP1, CEP290, CHST12, CKM, COX11, CSNK1D, CUL9, DEPDC7, DIXDC1,
DLG1, DMAC2L, DSE, DTX2, DUSP4, DUSP5, DXO, E2F3, EIF4G1, FAS, FBXL14, FLYWCH1, FYTTD1, GATC, GINS2, GRAMD2B, GSTO2, HAUS7, HEMK2, HMOX1, HSH2D, ITGA6, KCTD13, KIAA0753, KIFC3,
KLF10, KLHDC3, KLHL2, LETMD1, LSM12, LSM7, LYST, MANEA, MCL1, MCRIP1, MFGE8, MKRN1, MSL3, MTHFD2L, MYBL1, NAPEPLD, NEIL1, NFKBIL1, NLRX1, NOVA1, NPHP3, NQO2, NUCB1, NUMBL, ORC3,
OTUB2, PDE3B, PEX19, PHETA1, PHLDA3, PHLDB3, PIAS3, PIP4P2, PLEC, PLXNB1, POLR2J, PPP2R3C, RAB20, RAD54L2, REXO4, RHOB, RHOD, RNF6, RNF7, SERPINE1, SEZ6L2, SH2B2, SLC31A1, SLC38A2, SLC61A1,
SLC9A6, SQSTM1, SRGAP3, STK17A, STK17B, STX1A, SUGCT, SYNE3, TAPT1, TCHP, TCP11L1, TM2D3, TMEM160, TMEM184A, TMEM263, TNKS2, TPCN1, TPST1, TRIM15, TSC22D2, TUFT1, UBIAD1, UBQLN1, USP42, VASN,
VIM, VPS72, VWA5A, VWA5B2, YAP1, YOD1, ZBTB38, ZBTB47, ZBTB48, ZCCHC10, ZEB1, ZFAND3, ZFP36, ZNF354A, ZNF428, ZNF552, ZNF587, ZNF611, ZNF646, ZNF669

Gene set: Tizanidine
